# Genes Changed In Microglia Of ALS Model Mice PMID26001565

Organism: Mus musculus
Source: Enrichr library HDSigDB Mouse 2021
Set type: gene signatures collected for Huntington's disease research
Resource: https://www.hdinhd.org/

Genes (149):
- Plxnc1 (plexin C1)
- Ccr5 (C-C motif chemokine receptor 5)
- Fxyd6 (FXYD domain-containing ion transport regulator 6)
- Itgax (integrin alpha X)
- Cenpe (centromere protein E)
- Igfbp5 (insulin-like growth factor binding protein 5)
- Cxcr4 (C-X-C motif chemokine receptor 4)
- Tppp (tubulin polymerization promoting protein)
- Clec7a (C-type lectin domain family 7, member a)
- Csf1 (colony stimulating factor 1 (macrophage))
- Apoe (apolipoprotein E)
- Mcoln2 (mucolipin 2)
- Bcar3 (breast cancer anti-estrogen resistance 3)
- Nes (nestin)
- Cd5l (CD5 antigen-like)
- Rassf3 (Ras association (RalGDS/AF-6) domain family member 3)
- Cdk5r1 (cyclin dependent kinase 5, regulatory subunit 1)
- P2ry13 (purinergic receptor P2Y, G-protein coupled 13)
- Tmem119 (transmembrane protein 119)
- Rgs16 (regulator of G-protein signaling 16)
- Psat1 (phosphoserine aminotransferase 1)
- Cd63 (CD63 antigen)
- Plk2 (polo like kinase 2)
- Gas7 (growth arrest specific 7)
- Ctsd (cathepsin D)
- Rab7b (RAB7B, member RAS oncogene family)
- Jag1 (jagged 1)
- Ccna2 (cyclin A2)
- Clec12a (C-type lectin domain family 12, member a)
- Stmn1 (stathmin 1)
- Gpx3 (glutathione peroxidase 3)
- Serpinf1 (serine (or cysteine) peptidase inhibitor, clade F, member 1)
- Hpse (heparanase)
- Spp1 (secreted phosphoprotein 1)
- Axl (AXL receptor tyrosine kinase)
- Flt3 (FMS-like tyrosine kinase 3)
- Fth1 (ferritin heavy polypeptide 1)
- Pygl (liver glycogen phosphorylase)
- Timd4 (T cell immunoglobulin and mucin domain containing 4)
- Timeless (timeless circadian clock 1)
- Gltp (glycolipid transfer protein)
- St3gal5 (ST3 beta-galactoside alpha-2,3-sialyltransferase 5)
- Hif1a (hypoxia inducible factor 1, alpha subunit)
- Actr3b (ARP3 actin-related protein 3B)
- Anxa5 (annexin A5)
- Siglecl2 (Siglec family like 2)
- Lgals1 (lectin, galactose binding, soluble 1)
- F11 (coagulation factor XI)
- C3 (complement component 3)
- Dock9 (dedicator of cytokinesis 9)
- Atp6v1a (ATPase, H+ transporting, lysosomal V1 subunit A)
- Cxcl13 (C-X-C motif chemokine ligand 13)
- Cst7 (cystatin F (leukocystatin))
- Fxyd5 (FXYD domain-containing ion transport regulator 5)
- Rai14 (retinoic acid induced 14)
- Rap2b (RAP2B, member of RAS oncogene family)
- Anxa2 (annexin A2)
- Slc43a3 (solute carrier family 43, member 3)
- Trps1 (transcriptional repressor GATA binding 1)
- Rpsa (ribosomal protein SA)
- Il27ra (interleukin 27 receptor, alpha)
- Lmna (lamin A)
- Fabp5 (fatty acid binding protein 5, epidermal)
- Btg2 (BTG anti-proliferation factor 2)
- Adgrg1 (adhesion G protein-coupled receptor G1)
- Fmr1nb (Fmr1 neighbor)
- Vat1 (vesicle amine transport 1)
- Ctsb (cathepsin B)
- Aplp2 (amyloid beta precursor-like protein 2)
- Cybb (cytochrome b-245, beta polypeptide)
- Cep55 (centrosomal protein 55)
- Gykl1 (glycerol kinase-like 1)
- Fgr (FGR proto-oncogene, Src family tyrosine kinase)
- Abcg1 (ATP binding cassette subfamily G member 1)
- Tmem51 (transmembrane protein 51)
- Mmp12 (matrix metallopeptidase 12)
- P2ry12 (purinergic receptor P2Y, G-protein coupled 12)
- Ms4a7 (membrane-spanning 4-domains, subfamily A, member 7)
- Cd44 (CD44 antigen)
- Ass1 (argininosuccinate synthetase 1)
- Anpep (alanyl aminopeptidase, membrane)
- Srxn1 (sulfiredoxin 1 homolog (S. cerevisiae))
- Apbb2 (amyloid beta precursor protein binding family B member 2)
- Rasgef1b (RasGEF domain family, member 1B)
- Cd69 (CD69 antigen)
- Capg (capping actin protein, gelsolin like)
- Vim (vimentin)
- Sh3pxd2b (SH3 and PX domains 2B)
- Rell1 (RELT-like 1)
- Slc2a6 (solute carrier family 2 (facilitated glucose transporter), member 6)
- Mdfic (MyoD family inhibitor domain containing)
- Cd52 (CD52 antigen)
- Adam8 (a disintegrin and metallopeptidase domain 8)
- Msh5 (mutS homolog 5)
- Cspg4 (chondroitin sulfate proteoglycan 4)
- Cryaa (crystallin, alpha A)
- Pgk1 (phosphoglycerate kinase 1)
- Abca1 (ATP-binding cassette, sub-family A member 1)
- Cxcl14 (C-X-C motif chemokine ligand 14)
- Lox (lysyl oxidase)
- Lmnb1 (lamin B1)
- Clec4d (C-type lectin domain family 4, member d)
- Clic4 (chloride intracellular channel 4)
- Myo1a (myosin IA)
- Npc2 (NPC intracellular cholesterol transporter 2)
- Trpc4 (transient receptor potential cation channel, subfamily C, member 4)
- Igf2r (insulin-like growth factor 2 receptor)
- Cd68 (CD68 antigen)
- Cd9 (CD9 antigen)
- Ddx5 (DEAD box helicase 5)
- Atp1a3 (ATPase, Na+/K+ transporting, alpha 3 polypeptide)
- Xylt1 (xylosyltransferase 1)
- C5ar1 (complement component 5a receptor 1)
- Kcnj2 (potassium inwardly-rectifying channel, subfamily J, member 2)
- Cstb (cystatin B)
- Baiap2l2 (BAI1-associated protein 2-like 2)
- Ccnb2 (cyclin B2)
- Pld3 (phospholipase D family member 3)
- Flt1 (FMS-like tyrosine kinase 1)
- Postn (periostin, osteoblast specific factor)
- Fabp3 (fatty acid binding protein 3, muscle and heart)
- Msr1 (macrophage scavenger receptor 1)
- Slco4a1 (solute carrier organic anion transporter family, member 4a1)
- Gpnmb (glycoprotein (transmembrane) nmb)
- Plau (plasminogen activator, urokinase)
- Dab2 (disabled 2, mitogen-responsive phosphoprotein)
- Galnt6 (polypeptide N-acetylgalactosaminyltransferase 6)
- Iqgap1 (IQ motif containing GTPase activating protein 1)
- Lgals3 (lectin, galactose binding, soluble 3)
- Cd36 (CD36 molecule)
- Itga5 (integrin alpha 5 (fibronectin receptor alpha))
- Chst11 (carbohydrate sulfotransferase 11)
- Numb (NUMB endocytic adaptor protein)
- Nek2 (NIMA (never in mitosis gene a)-related expressed kinase 2)
- Igf1 (insulin-like growth factor 1)
- Lgals3bp (lectin, galactoside-binding, soluble, 3 binding protein)
- Gnat3 (G protein subunit alpha transducin 3)
- Cd300lb (CD300 molecule like family member B)
- Cxcl16 (C-X-C motif chemokine ligand 16)
- Slc13a3 (solute carrier family 13 (sodium-dependent dicarboxylate transporter), member 3)
- Ch25h (cholesterol 25-hydroxylase)
- Atf5 (activating transcription factor 5)
- Grn (granulin)
- F2r (coagulation factor II thrombin receptor)
- Rftn1 (raftlin lipid raft linker 1)
- Ptger4 (prostaglandin E receptor 4 (subtype EP4))
- Htatip2 (HIV-1 Tat interactive protein 2)
- Cxcl3 (C-X-C motif chemokine ligand 3)
- Apoc1 (apolipoprotein C-I)

Study: PMID:26001565
